Gene list: LJP006 HCC515 24H-CGP-60474-10
Species: Homo sapiens
Database: Enrichr library LINCS L1000 Chem Pert
Set type: genes differentially expressed after treatment with a drug or compound
Resource: https://clue.io/

Up-regulated or higher (221):
NR1D2, GUSBP3, VDAC1, SH2D1A, ENPP2, TPP1, FGF13, WSB1, CTTN, KCNAB2, SULF1, MFAP2, IFITM1, BEX1, NR4A1, EPHA3, FOS, HEXB, TYROBP, MAN2B1, EGR2, CD302, CCL4, MME, TMEM14B,
TRAC, AIF1, CHI3L1, TIMP3, CTSW, FCGR3B, ECM2, TRBC1, ETV1, REEP5, GSN, PAM, ABCG1, BSCL2, FCER1G, EGFL6, SEL1L3, SSR4, ISG15, BGN, GOLGA8H, F13A1, CPM, AQP9, AMFR,
NDUFB2, SLC47A1, ADH1B, LGALS3, CTSB, STT3A, RGS5, IL2RG, IGFBP7, APLP2, ZNF91, CD99, SLC75A1, CTSC, DYNLT3, ACKR3, SRPX, LY96, ASAH1, P4HA2, GSTP1, ME1, SERINC5, PTGDS, PLVAP,
JAM2, PHKB, EPHX1, PLAU, CCL19, GOLGA8B, SCD5, EGR1, PEG3, HGF, AP3S1, CP, SCG5, GPX1, DACH1, BBLN, IFI30, CTSV, COL5A2, CCN2, GOLGA8A, CEACAM6, FBP1, CD86, AAMDC,
PLAGL1, BCHE, RAB25, FBN1, SLC39A6, SKP1, SPINK2, CALD1, LCK, VWF, ASPN, HLA-DMB, SHANK2, HLF, ADCY7, CTBS, SERPINF1, PODXL, CD48, GALNT12, IDS, CILP, ANGPTL2, CLU, GAA,
TSPAN4, CYBB, IFI6, STAB1, HCAR3, PHYH, CCL5, TSPAN7, PSMB9, LAMP2, FABP4, FOLH1, GPX3, ITGBL1, XPNPEP1, TRA2A, GADD45B, ANO1, ITFG1, NQO2, DUSP1, FOSB, ITGB2, EIF1AY, NPIPB3,
NEAT1, HLA-DQA1, ALDH5A1, GM2A, LOC390940, FGL2, SLC67A1, CD36, TEK, RABAC1, THBS4, COL6A3, FCGR1BP, NAP1L3, HLA-DPA1, SLC39A4, CDKN1C, GSTA4, FMO2, PCOLCE2, F2R, SAT1, SFRP4, CCN1, DDHD2,
CCDC92, EIF5A, SMARCA4, PDE1A, TRPC1, COL4A3, CTSS, PECAM1, CRABP1, GNLY, ATF3, FRZB, ADD3, FGG, SPARCL1, PLXDC1, RHOQ, ECM1, ZFP36, ABCA1, IDUA, CYP26B1, ALOX5AP, SCPEP1, LAMP1,
HCLS1, PROS1, ADGRF5, LDB2, CCL18, CPVL, MXRA7, COX17, MSX1, TMEM176B, PDE2A, GPR137B, THY1, POSTN, CYBA, FOLR1, SH3BGRL, ECHDC2, STC1, CLIC5, WIF1

Down-regulated or lower (115):
- CDC42EP3 (CDC42 effector protein 3)
- DNAJA1 (DnaJ heat shock protein family (Hsp40) member A1)
- HSPA2 (heat shock protein family A (Hsp70) member 2)
- DKK1 (dickkopf Wnt signaling pathway inhibitor 1)
- TXNDC9 (thioredoxin domain containing 9)
- SACS (sacsin molecular chaperone)
- VEZF1 (vascular endothelial zinc finger 1)
- USP1 (ubiquitin specific peptidase 1)
- CCNA2 (cyclin A2)
- DNAJB1 (DnaJ heat shock protein family (Hsp40) member B1)
- TOP2A (DNA topoisomerase II alpha)
- ADAM10 (ADAM metallopeptidase domain 10)
- TOB2 (transducer of ERBB2, 2)
- LMNB1 (lamin B1)
- HSPA8 (heat shock protein family A (Hsp70) member 8)
- CDC20 (cell division cycle 20)
- AREG (amphiregulin)
- TBL1XR1 (TBL1X/Y related 1)
- KIF14 (kinesin family member 14)
- ZNF146 (zinc finger protein 146)
- KIF11 (kinesin family member 11)
- TMPO (thymopoietin)
- TCN1 (transcobalamin 1)
- CDC42EP4 (CDC42 effector protein 4)
- SLC38A2 (solute carrier family 38 member 2)
- GINS1 (GINS complex subunit 1)
- CLTC (clathrin heavy chain)
- CCT2 (chaperonin containing TCP1 subunit 2)
- TOB1 (transducer of ERBB2, 1)
- KIF2A (kinesin family member 2A)
- KIF23 (kinesin family member 23)
- PBK (PDZ binding kinase)
- CDC6 (cell division cycle 6)
- IVNS1ABP (influenza virus NS1A binding protein)
- PLK1 (polo like kinase 1)
- CA2 (carbonic anhydrase 2)
- CA12 (carbonic anhydrase 12)
- KRT18 (keratin 18)
- MRPS12 (mitochondrial ribosomal protein S12)
- RGS2 (regulator of G protein signaling 2)
- GAR1 (GAR1 ribonucleoprotein)
- ZNF217 (zinc finger protein 217)
- RIOX1 (ribosomal oxygenase 1)
- PCNA (proliferating cell nuclear antigen)
- JCHAIN (joining chain of multimeric IgA and IgM)
- BTG1 (BTG anti-proliferation factor 1)
- CANT1 (calcium activated nucleotidase 1)
- SSBP2 (single stranded DNA binding protein 2)
- KRT15 (keratin 15)
- METAP2 (methionyl aminopeptidase 2)
- NNMT (nicotinamide N-methyltransferase)
- CENPF (centromere protein F)
- ZNF395 (zinc finger protein 395)
- TNFRSF11B (TNF receptor superfamily member 11b)
- PDS5A (PDS5 cohesin associated factor A)
- NMI (N-myc and STAT interactor)
- SFN (stratifin)
- DTL (denticleless E3 ubiquitin protein ligase adapter)
- CDK7 (cyclin dependent kinase 7)
- KEAP1 (kelch like ECH associated protein 1)
- AURKA (aurora kinase A)
- TFAP2C (transcription factor AP-2 gamma)
- RBM38 (RNA binding motif protein 38)
- RAE1 (ribonucleic acid export 1)
- DLGAP5 (DLG associated protein 5)
- TPD52L1 (TPD52 like 1)
- LTF (lactotransferrin)
- UCK2 (uridine-cytidine kinase 2)
- RACGAP1 (Rac GTPase activating protein 1)
- PDCD10 (programmed cell death 10)
- TLE4 (TLE family member 4, transcriptional corepressor)
- XBP1 (X-box binding protein 1)
- ATP1B1 (ATPase Na+/K+ transporting subunit beta 1)
- RRM2 (ribonucleotide reductase regulatory subunit M2)
- EIF2S2 (eukaryotic translation initiation factor 2 subunit beta)
- TMEM97 (transmembrane protein 97)
- ASPM (assembly factor for spindle microtubules)
- POLE2 (DNA polymerase epsilon 2, accessory subunit)
- TPM1 (tropomyosin 1)
- CSE1L (chromosome segregation 1 like)
- IMP3 (IMP U3 small nucleolar ribonucleoprotein 3)
- ECT2 (epithelial cell transforming 2)
- CCNG1 (cyclin G1)
- CSTF1 (cleavage stimulation factor subunit 1)
- IRS2 (insulin receptor substrate 2)
- DDIT4 (DNA damage inducible transcript 4)
- WEE1 (WEE1 G2 checkpoint kinase)
- EIF5B (eukaryotic translation initiation factor 5B)
- AHNAK (AHNAK nucleoprotein)
- PDE4B (phosphodiesterase 4B)
- NOP56 (NOP56 ribonucleoprotein)
- SOX4 (SRY-box transcription factor 4)
- KRT14 (keratin 14)
- ATMIN (ATM interactor)
- GJA1 (gap junction protein alpha 1)
- MKI67 (marker of proliferation Ki-67)
- UBE2I (ubiquitin conjugating enzyme E2 I)
- MRPL12 (mitochondrial ribosomal protein L12)
- CHST2 (carbohydrate sulfotransferase 2)
- FEN1 (flap structure-specific endonuclease 1)
- NOL11 (nucleolar protein 11)
- FBL (fibrillarin rRNA 2'-O-methyltransferase)
- TOMM70 (translocase of outer mitochondrial membrane 70)
- PRP4K (pre-mRNA processing factor kinase PRP4K)
- PPP1R12A (protein phosphatase 1 regulatory subunit 12A)
- TYMS (thymidylate synthetase)
- SLC38A1 (solute carrier family 38 member 1)
- CDCA4 (cell division cycle associated 4)
- DNAJA3 (DnaJ heat shock protein family (Hsp40) member A3)
- NOP16 (NOP16 nucleolar protein)
- NUSAP1 (nucleolar and spindle associated protein 1)
- NGDN (neuroguidin)
- DAG1 (dystroglycan 1)
- CD24 (CD24 molecule)
- EAPP (E2F associated phosphoprotein)
